# RXRB knockdown 96h HT29

Organism: Homo sapiens
Source: Enrichr library L1000 Kinase and GPCR Perturbations
Set type: genes differentially expressed after knockdown, knockout, mutation or overexpression of the named gene
Resource: https://clue.io/

Up-regulated or higher (300):
A4GALT, ABCC5, ABCD2, ABHD8, ACKR2, ACTR3, ADAM22, ADAMTS7, ADCY1, AGRP, ALPI, ANKRD2, ANP32CP, APOC3, ARL5A, ASIC3, ASIC4, ASMT, ATF6, ATP6V1D, ATXN2, BIRC7, BMP7, BOK, BTBD18,
C13ORF41, CACNA1B, CACNB1, CADM3, CALY, CAPN10, CASK, CBLB, CCDC170, CCDC30, CCDC40, CCDC70, CCL27, CD160, CD40LG, CDKL5, CDKN2A-AS1, CEP15, CFAP70, CFAP74, CHRNA4, CHST5, CIAO1, CIDEA, CLDN10,
CLDN9, COPE, CPNE6, CRB1, CRX, CRY1, CRYZ, CTIF, CYP46A1, DARS2, DDX1, DHDDS, DHX32, DISC1, DLGAP2, DRD2, DTNB, DUX1, E4F1, ECE2, EIF3J, ELOA2, ESR1, ESR2, ETNK2,
ETV7, EXD3, EXTL3, F10, FA2H, FAHD2A, FBXL18, FBXO24, FER1L4, FEZ2, FGF12, FHIP2B, FKBPL, FMO6P, FN3K, FOXP3, FRAS1, GCM1, GDPD2, GFI1B, GH1, GLP1R, GLRX3, GNAO1, GPC4,
GPM6B, GPR50, GREB1L, GRIN2C, GRM4, GSTT4, GTF2H4, GUCA1A, H2BC10, H2BC15, HADHB, HBS1L, HIBCH, HIKESHI, HLA-DOA, HNRNPU, HOXA1, HS6ST1, HTR4, HTR7, HUNK, IAPP, IFNA10, IFNA21, IKZF1,
IL17A, INTS3, IQSEC3, ISCU, JPH2, KCNIP2, KCTD17, KIAA0485, KIAA1654, KLHL4, KRT19P2, KRT33B, KRT37, KRTAP1-3, LAMC2, LAP3, LBX1, LCN1, LDB3, LHX2, LLPH, LOC100131825, LOC100288594, LOC100506935, LOC145678,
LOC257152, LRPPRC, LY6H, MAP3K10, MAPKBP1, MATK, MC2R, MCOLN3, MED8, METTL22, MIS12, MORC3, MPHOSPH10, MRPL34, MRPL41, MT3, MT4, MTCL2, MYH6, NAGLU, NDOR1, NDUFS4, NEMF, NEUROG3, NHP2,
NMUR1, NOP16, NPC1, NUP160, OR2H2, OR7A10, OR7E19P, OXCT1, P3H1, PADI4, PAPPA2, PCDH1, PCDH8, PCDHA2, PCNX1, PDE1C, PDZD7, PER1, PGK2, PHACTR4, PIWIL2, PKDREJ, PLAAT2, PLEC, PLEKHH3,
POLL, POM121L2, PRDM11, PREPL, PRKX, PRPS1, PSG1, PSMD4, PTGER3, RAB27A, RAB3GAP2, RAI1, RASA3, RBBP9, RBFA, RBM10, RDH8, REN, REPS1, RFC1, RGR, RGS14, RNF39, RNF41, RPGR,
RPL17, RPL30, RPL6, RPL7, RSBN1, RUNDC3B, S100A12, S100A5, SEC61B, SEMA6D, SH2D2A, SH3GLB2, SHH, SIGLEC8, SIX1, SLC12A4, SLC12A9, SLC16A8, SLC25A14, SLC26A1, SLC26A10P, SLC26A2, SLC7A10, SLITRK2, SMARCD2,
SMC6, SOX1, SPRY1, SRGAP3, SRPK2, SRRM2, SRSF8, STK38L, SYT5, TASL, TBL2, TCF12, TCP11, THAP9, TLL1, TMCO6, TMED7, TMEM115, TMEM259, TPSD1, TRBV10-2, TREX2, TRIM52, TSEN2, TSHB,
TSKS, TTI2, TUT1, UBE2D3, UBQLN4, UFL1, ULK4, VAV1, VAX2, VN1R1, VPS4B, VRK3, WARS2, WDR59, WDR82, YWHAQ, ZBTB3, ZC3H7A, ZKSCAN5, ZNF205-AS1, ZNF226, ZNF446, ZNF706, ZNF821, ZZEF1

Down-regulated or lower (300):
TRMU, KIF2C, MARK2, KDM4D, SAE1, NALF1, HGSNAT, TSPAN7, NMNAT2, MAP2K1, SMARCA1, COX10, RNF185, GABPB1-IT1, TNPO2, SIM2, TRAF2, CCDC22, GATA3, TMBIM6, NDUFS3, KIF22, MS4A5, LSS, C14orf93,
TXK, GGA2, FAM13B, ATOSB, NGRN, SMIM8, SRF, SLC6A4, MIOS, SPR, AARS1, TFAP2B, ZCCHC4, RHBDD3, PPP2R5D, ANKRD34C, BIRC5, NR1H3, CLEC11A, RNF126, ZNF549, CDH10, KIAA1661, ILRUN, CDC27,
TMPRSS2, GOSR2, GLYAT, ANTXR1, DCUN1D4, OR1F2P, IFI44, RPL21, TUBD1, PRUNE1, SGSM2, TLR1, MAML3, CDX2, ZNF223, STUB1, YBX2, IL18RAP, FAM76A, GRHPR, SNX4, SEC31B, H3C3, PCGF2, SLC7A8,
EHD3, SPP2, DMAC2L, GTSE1, NHLH2, DDX10, XKR8, CA5BP1, PTGIR, RENBP, SARDH, DDX31, CD300A, WASF2, ZNF175, CEP131, ZMYM4, ZPR1P1, PPFIA1, PDE7B, OR5I1, ACSL5, MTNR1B, UBAC1, PARVA,
STUM, TGIF1, GNAI3, PRKCA, COX7C, NSUN7, API5, OGA, H4C7, STX3, SCRG1, GPRC5C, NPPC, SLC14A2, ARVCF, SYNJ2, PARP4, CASR, NEIL3, ATP6V1E1, PLPBP, FRMD4A, GTF3C4, SOX3, NSF,
APPBP2, CDC42EP4, KCNE5, RUSC2, SLC15A2, SHARPIN, DLEC1, KRT36, TIMM10B, BTBD2, PKNOX1, TNFRSF4, SLF2, MAZ, ZDHHC8BP, NPIPB3, DUSP3, UBC, LATS1, HSPA8, SNRNP27, PLA2G10, CTDSP1, FUT6, CCZ1,
XPO4, SNRPA, PABPN1, THEM6, FAM215A, SIVA1, CXCR1, RASSF2, MMP27, KAT8, RTF1, VBP1, PCDHGA3, RASSF7, NBN, MDM4, PAX4, DOCK5, NT5DC3, SNRNP35, KDM3B, PAEP, ACKR5, TARDBP, LMO7,
TFAP4, ACACA, ZNF79, KRT83, EHMT1, SMOX, NUBP2, AMH, TCFL5, MATCAP2, GABRA3, GSTM1, GMEB1, EBLN2, DAB2, TAAR3P, ZMAT5, ASAP1-IT1, LRP1B, MYOF, WDR48, STAT2, EXOSC5, ZBTB48, SIRT4,
RAB35, NENF, STRA6, HIC2, ADCYAP1R1, INO80D, DGCR2, ATXN7L3B, SCAMP4, RAB3D, TGFB1, SPHK2, BET1L, ARHGAP1, THOC5, H4C5, PLCD1, TEX13B, MAP6D1, TP53BP2, GRM8, BRD7P3, RAB40C, NPHS1, ABCA11P,
KDM6B, PRKRIP1, KIF20B, TNFRSF13B, MIS18BP1, EXO1, ICAM5, LY6G5C, GPR17, TLX3, SNX29P2, URB1, LEFTY2, CINP, POLR2E, RELA, CYP2A13, PPP4R3A, ZBTB18, GGT5, SMAD6, CPS1-IT1, DOC2B, PSMD1, MED9,
RNF122, RFC5, ST3GAL6, SERPINB10, PATZ1, NKRF, PARD6B, EPHB2, RRP12, PAXBP1, TFEC, MST1L, MAPKAPK2, MAP3K12, AGPS, FASLG, POLDIP3, MTMR11, STAT5B, RPP38, TYRO3, NPHP4, TUB, ZBTB44, RSRC2,
CHMP4A, TMCO1, DPF1, ALKBH4, OR7C2, KCNIP1, NBR1, MVD, STXBP2, PHEX, SLC67A1-AS, LOC100294145, ARF3, INPP5E, DKFZP434A062, MELTF, SOCS7, SNIP1, NXF1, BCS1L, TMEM8B, PAQR6, WDR4, BRCA2, BMP4
